Gene set: CPC007 VCAP 6H-BRD-K07790824-10.0
Species: Homo sapiens
Database: Enrichr library LINCS L1000 Chem Pert
Set type: genes differentially expressed after treatment with a drug or compound
Resource: https://clue.io/

Up-regulated or higher (61):
- BOP1 (BOP1 ribosomal biogenesis factor)
- HSPA13 (heat shock protein family A (Hsp70) member 13)
- BAZ2A (bromodomain adjacent to zinc finger domain 2A)
- APOF (apolipoprotein F)
- NISCH (nischarin)
- ANGPT2 (angiopoietin 2)
- ADCY2 (adenylate cyclase 2)
- KCNK5 (potassium two pore domain channel subfamily K member 5)
- DNAH9 (dynein axonemal heavy chain 9)
- CLEC16A (C-type lectin domain containing 16A)
- PRY (PTPN13 like Y-linked)
- KRIT1 (KRIT1 ankyrin repeat containing)
- BRD3OS (BRD3 opposite strand)
- ZNF395 (zinc finger protein 395)
- RREB1 (ras responsive element binding protein 1)
- CYP3A43 (cytochrome P450 family 3 subfamily A member 43)
- ZKSCAN5 (zinc finger with KRAB and SCAN domains 5)
- OPRM1 (opioid receptor mu 1)
- ARMC9 (armadillo repeat containing 9)
- ST6GALNAC2 (ST6 N-acetylgalactosaminide alpha-2,6-sialyltransferase 2)
- IFI44L (interferon induced protein 44 like)
- PPP1CA (protein phosphatase 1 catalytic subunit alpha)
- DCT (dopachrome tautomerase)
- SMAD3 (SMAD family member 3)
- PPP1R14B (protein phosphatase 1 regulatory inhibitor subunit 14B)
- CTRB2 (chymotrypsinogen B2)
- TMT1A (thiol methyltransferase 1A)
- DHTKD1 (dehydrogenase E1 and transketolase domain containing 1)
- KAT7 (lysine acetyltransferase 7)
- DTL (denticleless E3 ubiquitin protein ligase adapter)
- ZBTB35 (zinc finger and BTB domain containing 35)
- PNLIPRP2 (pancreatic lipase related protein 2 (gene/pseudogene))
- MPP3 (MAGUK p55 scaffold protein 3)
- LAMB4 (laminin subunit beta 4)
- IGFBP1 (insulin like growth factor binding protein 1)
- CNDP2 (carnosine dipeptidase 2)
- PTPN22 (protein tyrosine phosphatase non-receptor type 22)
- CNOT3 (CCR4-NOT transcription complex subunit 3)
- APEH (acylaminoacyl-peptide hydrolase)
- NOP14-AS1 (NOP14 antisense RNA 1)
- AURKA (aurora kinase A)
- ESR1 (estrogen receptor 1)
- BAHCC1 (BAH domain and coiled-coil containing 1)
- IGF2R (insulin like growth factor 2 receptor)
- PHC1 (polyhomeotic homolog 1)
- BRCA1 (BRCA1 DNA repair associated)
- WNT7A (Wnt family member 7A)
- GNAQ (G protein subunit alpha q)
- WSB2 (WD repeat and SOCS box containing 2)
- ARID4A (AT-rich interaction domain 4A)
- GAPDH (glyceraldehyde-3-phosphate dehydrogenase)
- TM4SF1 (transmembrane 4 L six family member 1)
- IGFALS (insulin like growth factor binding protein acid labile subunit)
- PRDM2 (PR/SET domain 2)
- LPAR2 (lysophosphatidic acid receptor 2)
- ARHGAP28 (Rho GTPase activating protein 28)
- KHDRBS3 (KH RNA binding domain containing, signal transduction associated 3)
- SLC26A1 (solute carrier family 26 member 1)
- CRB1 (crumbs cell polarity complex component 1)
- CBX1 (chromobox 1)
- GPATCH1 (G-patch domain containing 1)

Down-regulated or lower (60):
HNRNPH2 BCAN LMO4 ASS1 TCEA2 CDH10 FBXL6 SPAG4 CCL4 TGOLN2 BABAM2 AGER PTGDR DNAJC6 CFHR4 APBA1 CDC14A APRT CHP2 FIS1 ARPC2 ACO2 CPN2 CTNND1 ZNF451
C2orf68 SGCB CCDC40 LINC01565 HLA-DMA TP53 CRELD1 ANKRA2 PLEKHH3 F11R F8 DYNLL1 ENTPD1 CPNE6 DCLK1 WASHC5 HNRNPL CNTNAP1 E4F1 CHD2 ZNHIT6 ARPP19 CREG1 FASTKD5 GUSB
TNFRSF11B ZNF783 PSMC6 CLDN14 SPAG7 GYS1 C1orf35 HSD17B12 ZNHIT2 CALCB
